Gene list: DYRK1B
Organism: Homo sapiens
Source: Harmonizome dataset CM4AI KOLF21J CRISPRi Gene Perturbation Atlas
Set type: gene perturbation
Association: gene-gene perturbation associations by differential expression of gene A following perturbation of gene B
Measurement: gene expression by RNA-seq
dual-specificity tyrosine-(Y)-phosphorylation regulated kinase 1B. This gene encodes a member of a family of nuclear-localized protein kinases. The encoded protein participates in the regulation of the cell cycle. Expression of this gene may be altered in tumor cells, and mutations in this gene were found to cause abdominal obesity-metabolic syndrome 3. Alternative splicing results in multiple transcript variants. [provided by RefSeq, Jun 2014] (NCBI Entrez Gene Database, 9149)

Increased expression (232):
DDX47 TMEM176A TNFRSF6B DNASE1L3 NDST4 PCDHB4 PNMA5 RIMBP2 CCNB3 SLC25A45 THRAP3 ADAM32 SCN2B RXFP1 RAET1G SRF TSSK4 ZNF580 SMOC1 GPR75 KIRREL2 IL11RA CARD16 FAM167A CACNA1I
GFAP MACF1 HTRA4 AIPL1 GSTT2 PRR29 NMUR1 TMEM132C SCIN RBP4 FXYD3 FXYD2 BFSP2 SPINK13 NPIPA8 CCL3L3 FLI1 TRPV6 NOTUM C9orf152 ACTL7A RLN1 OCSTAMP SMC1A ADAT3
GPD1 SCPPPQ1 TBXT MYOCOS TTLL13 SLC7A14 CES4A YIPF7 AVPR1A DUSP8 DNAAF1 FMO1 HJV AJM1 CABCOCO1 ZC3H11C THSD8 EXOC1L LRRC8C-DT SMIM31 ACP4 CFAP107 CBY2 TERB1 CIROP
PROZ GC TSPAN8 CKM FCGR2A DSG1 TNFRSF1B TNFRSF18 TRIM63 IRF8 CLDN2 NKX2-6 CAPN11 CD79A ZNF638 SCRT2 OR52E5 SPATA22 LY6H UGT2B7 CLEC6A PRDM7 OPN5 CACNG2 CCR5
MIA ELAVL4 CACNG3 CCL25 NPBWR1 CBX8 HUS1B ALOXE3 P2RX1 EPGN C20orf144 FAM135B MOB3C ZC3H11D TMEM202 OAZ3 WFDC9 POF1B DQX1 RSPH10B2 CLRN1 GET4 TAS2R50 MGP ZSCAN10
UGT2B11 WFDC8 PTPN20 ZGLP1 TM4SF19 GBX1 SMPD3 TEX26 ZPBP ZNF835 GJC2 FCER1G LY6G6C MZB1 LAMB4 OTP KCNA5 TPPP2 SIGLEC15 NR5A1 FLRT3 LOXHD1 ORM2 ORM1 NYX
INSL6 OPTC CST4 GGH PPY LAMP5 GALNT5 APOL6 FGF16 WBP2NL MT1M ROM1 TMEM86A CARNS1 SNTN CYP27B1 FRMPD2 MEIOB SOX30 GPRC5D KCNK15 MMP12 ANGPTL3 ANGPTL5 IFITM10
PSORS1C2 TAS2R46 IPO5 POU3F2 DNAJC22 HSPB7 TTBK1 YTHDF2 GNG8 SLC40A1 HS3ST6 ANKRD31 PCDHGB2 BATF2 MYCBP ZNF709 ART3 HDAC3 CFAP73 ZNF483 TCF3 CEP44 GMCL1 C2orf66 TMEM250
PLGRKT DNAH12 AGA-DT RAB25 RSU1 B4GALNT4 ZNF574 TMEM259 FANCM RBM45 SGMS1 MDH1 ETFRF1 RNF5 ACBD4 C3orf18 PLIN3 ZNF195 AGAP6 HLA-A GRIPAP1 E2F4 H1-3 NBEA SVIL
HPS3 PSMB2 MBD2 EID3 SH2D5 NMRK2 ANAPC13

Decreased expression (99):
UNC13C TRAF1 GLB1L RSPH1 NELL1 ARGFX COL5A3 TMEM233 SLITRK3 PRAM1 HIP1 CCDC66 STEAP4 ITIH4 VSTM2L RABL2A HSD3B7 ZSCAN5A COL8A2 ERBB2 RGPD2 GMEB1 SPDYE18 VCX ANO3
GOLM1 PTH1R CEBPA GABRR1 ZFP92 TTC16 DYRK1B SERTM2 C1orf202 SPMIP8 ABLIM3 EMILIN3 MIDEAS SV2C LZTR1 TSPOAP1 CCKBR ZNF548 TLL1 WFDC1 ABHD16A RNASET2 MDP1 PPP1R13L DRAM2
GOLPH3 PAFAH1B2 GPR157 AFAP1L1 PRRG3 ZC3H8 SAMD4A TSKU MAP2K5 ALOX12 WNT9A TOPORS GADD45B POLR2M LRATD1 CFAP57 TIGD2 YAF2 SNX33 CDYL2 MCF2L2 DRC11 SENP2 MTX1 ERLIN1
MRAP ARAP1 JMJD4 SMARCA2 LMNB2 BASP1 MRPS11 MON1A ZNF717 PSMC5 CHTF18 PI4KA NKAIN4 CAMSAP2 FBH1 RTEL1 ZNF865 TPRA1 PRRG2 ACYP1 SYT11 PDE8A VPS39 CMKLR2
